# ipratropium bromide

Organism: Homo sapiens
Source: DSigDB
Evidence: expression signature from Connectivity Map microarrays

Down in HL60 cells (192):
ACTB, ACTR2, ACTR6, ADAM10, ADH5, ADPRM, ALG13, ANAPC5, ANKRD12, API5, APLP2, ARF1, ARL1, ARPC4, ASF1A, ATP13A3, ATP6AP2, BLTP3B, BZW1, C6orf62, CALU, CANX, CAPRIN1, CASP2, CCNE2,
CCNG2, CCT2, CD164, CD300A, CD46, CDK1, CDK2, CEP57, CEP76, CFLAR, CHD1L, CHEK1, CHMP2B, CHMP5, CHP1, CLCN3, CLDND1, CLIC4, CNOT8, COPA, CREBBP, CTBP1, CXCL8, DLG1, DMTF1,
DPYD, DSTN, DUSP5, EIF2S3, EIF4E, EIF5A, ENO1, EPRS1, ERLIN1, ETNK1, EZR, FAM3C, FANCL, FBXO21, FEN1, FH, FUS, GLUD2, GTF3C3, H2AZ2, HMGCS1, HNRNPH1, HSP90AB1, HSPA13, HSPD1,
HSPE1-MOB4, ITGA4, KDELR2, KRIT1, LAMP2, LAPTM4B, LGALS8, LRIF1, LRRC40, MAGOH, MAPK14, MARCHF5, MARCHF7, MAT2A, MBD4, MBNL1, MCL1, MCM4, METAP2, MFNG, MIR3620, MIR4680, MIR612, MOB4, MSH6,
NEAT1, NIPBL, NMD3, NONO, NSMAF, NUDT21, NUDT4, NUDT4B, NXT2, P4HA1, PAPOLA, PCMT1, PDCD4, PEX11B, PEX3, PGRMC1, PICALM, PJA2, PRIM2, PRKAR1A, PRP4K, PRPS1, PSAT1, PTBP3, PTER,
PTPN11, PTPN12, RAB1A, RAC2, RAD21, RANBP2, RANBP9, RBBP4, RECQL, RFC3, RFK, RIOK3, RNF138, RNFT1, RNGTT, RPAP3, RRM1, SATB2, SDHC, SEC22B, SEC24D, SELENOT, SEPTIN2, SERBP1, SERINC1,
SET, SETP4, SKAP2, SLC19A2, SLC2A14, SLC2A3, SLC2A5, SLC39A8, SMARCA2, SMNDC1, SNX2, SPTSSA, SQLE, SRSF1, SRSF6, STIP1, STX16, TAB2, TBC1D3P1-DHX40P1, TIMM17A, TMED2, TMEM135, TMEM168, TMX1, TPD52,
TRAM1, TSN, TSPAN31, TTC17, UBE2J1, UBXN4, USP34, VAMP3, VEGFA, WAC, WDR76, WSB1, XPOT, YIPF5, YWHAZ, ZFAND1, ZFR

Up in HL60 cells (12):
SF3A2, FPR1, RPL37A, RPL27A, EDRF1, FN1, RPL38, S100A9, S100A8, SEMA3B, RPS11, RPS10
